# Up-regulated Genes Overlapping Between PRC2 KO At 6 Mon And HD Mouse Models PMID27526204

Organism: Homo sapiens
Source: Enrichr library HDSigDB Human 2021
Set type: gene signatures collected for Huntington's disease research
Resource: https://www.hdinhd.org/

Genes (30):
CDC50B, TSHZ2, HOXC4, GREB1L, DSP, SERPINA3, TAL1, AMN, HOXD8, PRDM8, SFMBT2, TWIST1, KAZALD1, HOXB5, ADCYAP1, VGLL2, HOXC5, HOXA7, HOXB8, DLX4, DMRT2, RPRM, TNNT2, CBX4, ACY3,
CDKN2A, ONECUT1, WT1, POU4F1, BID

Study: PMID:27526204
